Gene list: Sp3 Cooperates Hdac2 Synaptic GSE87441 2
Species: Mus musculus
Database: Enrichr library RNAseq Automatic GEO Signatures Mouse
Study: GSE87441
Set type: genes differentially expressed between conditions of a GEO RNA-seq study

Up-regulated or higher (250):
2510039O18Rik, Abat, Dcc, Abcg4, Ablim3, Acaca, Acp2, Adamts3, Adcy9, Add2, Aff4, Agap1, Ahcyl2, Alcam, Alg10, Amph, Angpt1, Ap3s2, Apba2, Arfgef2, Atad1, Atxn7l3b, Bdh1, Bend6, Bhlhe22,
Bmp3, Brinp1, Bscl2, Btbd8, C9orf72, Cacnb1, Cacnb4, Calu, Cbln4, Ccny, Ccser2, Cdh12, Cdh13, Cdh18, Cdh8, Cdh9, Cdk14, Chl1, Chrna4, Clptm1l, Cnr1, Cntn1, Coro2a, Cplx2, Creg2,
Crim1, Crot, Csnk1g2, Csrnp3, Cxadr, D5Ertd579e, Dach2, Dcx, Dennd6b, Dgkb, Dhcr24, Diras2, Dnajc10, Dnajc6, Drp2, Dtx4, Edil3, Eef1a2, Efnb3, Eid1, Eml1, Entrep2, Epha3, Epha6, Ermp1,
Fam124a, Fam171b, Fam81a, Flot2, Foxk2, Frmpd4, Fstl5, Fzd3, Gabarap, Gabbr2, Gabrb2, Garem1, Gas7, Gid4, Glo1, Gm10146, Gm13169, Gna11, Gpi1, Gpr158, Gsk3b, Gucy1b1, Hcn1, Hipk3, Hs6st2,
Hsd17b12, Htr2c, Hycc2, Ica1l, Igfbp5, Impact, Islr2, Josd1, Jph3, Jup, Kcng3, Kcnj3, Kcnq5, Kctd3, Kif21b, Kif26b, Kif3b, Large1, Larp1, Lingo1, Lipa, Lpl, Lrp11, Lrrtm2, Lsamp,
Man2a2, Maneal, Map3k9, Mapk1, Mapre2, Megf9, Mgat5b, Mkrn1, Mmp17, Mmp24, Mtor, Mturn, Myt1l, Nacad, Nap1l2, Nefl, Nipa1, Nkain2, Nos1, Nptxr, Nrg1, Nrg3, Nsdhl, Ocrl, Olfm1,
Pbx1, Pcdh10, Pcdh11x, Pcdh17, Pcdh9, Pcdhac2, Pcsk2, Pcyt1b, Pfkp, Pigq, Pip5k1c, Plppr4, Plxnc1, Ppp1r3c, Ppp2cb, Prkcz, Ptprd, Ptprk, Rabgap1l, Reep1, Reps2, Rgs6, Rhou, Rnft2, Rspo2,
Rtn4r, Runx1t1, Scd1, Scn3b, Sdc3, Sel1l, Selenot, Sema6a, Septin3, Sestd1, Sh3rf3, Shroom2, Sidt2, Ski, Slc25a23, Slc27a4, Slc35e2, Slc36a1, Slc36a4, Slc45a1, Slc6a7, Slit2, Slitrk1, Slitrk5, Smpd3,
Snx10, Sorcs1, Spock2, Sprn, Spryd3, Srxn1, Sst, St3gal1, St6galnac5, St8sia2, St8sia4, Susd4, Sv2a, Svop, Syn2, Syngr3, Synpr, Syt17, Tet1, Thap12, Timp2, Tm7sf2, Tmbim6, Tmco1, Tmem150c,
Tmem178b, Tmem200a, TMEM28, Tmem63c, Tmem87b, Tmx1, Tspan5, Tspyl5, Ube2e3, Ube2j1, Unc5a, Uqcrc2, Usp13, Vxn, Wasf3, Wnt7b, Wscd1, Zbtb46, Zdbf2, Zdhhc3, Zdhhc5, Zeb2, Zfand2a, Zfp180, Zmiz2

Down-regulated or lower (250):
2310022A10Rik, 2310022B05Rik, 5830417I10Rik, Abca1, Abcg1, Abhd2, Abhd4, Ache, Acp6, Adam17, Adam9, Adora3, Agl, AK010878, Akap12, Akr1b1, Aktip, Aldh1a3, Aldoc, Alox8, Alpk2, Ankrd52, Anxa5, Appl2, Arf1,
Arf4, Arhgef2, Arhgef3, Arl5c, Asrgl1, Atp6ap2, Atp6v1a, Atp7a, Bcas2, Btg2, Bzw1, Cbfb, Ccdc62, Ccdc80, Ccnt1, Cd24a, Cd9, Cdc42, Cdc50c, Cep89, Chpt1, Churc1, Clns1a, Cnbp, Cnn3,
Coq2, Cpt1a, Cs, Cst3, Ctnna1, Ctsl, Cxcr2, Cyb561, Cyp46a1, D130007C19Rik, Dab2ip, Dcp2, Ddx21, Degs1, Dhdh, Dlg1, Dna2, Dnaaf9, Dnah5, Dnajb14, Dnajb9, Ednrb, Eef1akmt2, Eif4g2, Eif5a,
Elmod1, Eps8, Erbin, Exosc2, Exosc5, Fabp7, Fam167a, Fbxw11, Fermt2, Fgfr2, Fhl1, Furin, G3bp1, Ginm1, Glipr1, Gm15950, GM20678, Gm20768, Gm2a, Gm3095, Gnpda1, Gon4l, Gpam, Gpc4, Gpcpd1,
Gpn1, Gprc5b, Gpx1, H2-T24, Herpud1, Hspa13, Idh3a, Igfbp4, Ing4, Itgav, Itgb1, Itpkb, Kbtbd11, Kcnj10, Khdrbs1, Lmbrd2, Lrp4, Lrrc58, Lztr1, Macir, Man2b1, Map1lc3b, Map4, Map7d2, Mat2a,
Mcl1, Mdm4-ps, Med25, Mob1a, Mpv17, Mpv17l, Mtdh, Mtfmt, Mtmr2, Myo10, Mzf1, Nacc2, Nanog, Ndrg2, Nek7, Neu3, Nip7, Nmrk1, Noa1, Arc, Cnp, Nrp1, Nsg2, Nudcd2, Nudt4,
Oga, P2rx4, Pak2, Pbld2, Pdxk, Phykpl, Pigm, Pik3ip1, Pla2g15, Plekha3, Plpp6, Pnrc1, Pola1, Polr2l, Ppp1r2-ps2, Pramel4, Prelp, Prkaa1, Prkacb, Prkn, Ptpn1, Qki, Rab11fip4, Rcan3, Reln,
Rep15, Rfc2, Rhpn2, Rmi2, Rnf7, Rpap1, Rps19, Rragd, Samhd1, Sap18, Sash1, Sat1, Sccpdh, Schip1, Scyl3, Sdc2, Sdcbp, Sft2d2, Sfxn4, Siglec1, Skp1, Slbp, Slc1a1, Slc1a4, Slc20a2,
Slc2a13, Slc41a2, Slc44a5, Slc5a3, Slc7a1, Snf8, Snn, Sod1, Sp3, Srp14, Ssr1, Sun2, Synb, Tapbpl, Tbc1d8, Tcea1, Tet3, Timp3, Tjp2, Tmed5, Tmed7, Tmem263, Tmem64, Tmem69, Tmt1a3,
Tomm34, Tpcn1, Tpp1, Trp53inp1, Ttc17, Tulp3, Uba2, Ube2k, Ubr7, Uchl5, Ugcg, Unc13d, Uri1, Vamp3, Vps13c, Washc4, Wdr12, Wdr6, Xpr1, Xylt1, Zbtb45, Zbtb8os, Zfp24, Zfp704, Zmat3
